Gene set: CPC003 HCC515 24H-biperiden hydrochloride-10.0
Species: Homo sapiens
Database: Enrichr library LINCS L1000 Chem Pert
Set type: genes differentially expressed after treatment with a drug or compound
Resource: https://clue.io/

Up-regulated or higher (83):
- LOC100170939
- TM4SF1 (transmembrane 4 L six family member 1)
- LEPR (leptin receptor)
- KBTBD11 (kelch repeat and BTB domain containing 11)
- VAMP2 (vesicle associated membrane protein 2)
- MARS1 (methionyl-tRNA synthetase 1)
- CLCNKB (chloride voltage-gated channel Kb)
- CRTAP (cartilage associated protein)
- PI3 (peptidase inhibitor 3)
- LSM14A (LSM14A mRNA processing body assembly factor)
- CBX3 (chromobox 3)
- PIN1P1 (peptidylprolyl cis/trans isomerase, NIMA-interacting 1 pseudogene 1)
- UBR7 (ubiquitin protein ligase E3 component n-recognin 7)
- DNTTIP2 (deoxynucleotidyltransferase terminal interacting protein 2)
- PSORS1C2 (psoriasis susceptibility 1 candidate 2)
- TANK (TRAF family member associated NFKB activator)
- MRM2 (mitochondrial rRNA methyltransferase 2)
- DLD (dihydrolipoamide dehydrogenase)
- NPHP4 (nephrocystin 4)
- TRPM3 (transient receptor potential cation channel subfamily M member 3)
- AAK1 (AP2 associated kinase 1)
- KLHL9 (kelch like family member 9)
- MAP7D3 (MAP7 domain containing 3)
- TXNRD1 (thioredoxin reductase 1)
- CXCR4 (C-X-C motif chemokine receptor 4)
- CTNNAL1 (catenin alpha like 1)
- HUS1 (HUS1 checkpoint clamp component)
- PMS2P5 (PMS1 homolog 2, mismatch repair system component pseudogene 5)
- ACAA2 (acetyl-CoA acyltransferase 2)
- PGGT1B (protein geranylgeranyltransferase type I subunit beta)
- NPAS2 (neuronal PAS domain protein 2)
- C2CD5 (C2 calcium dependent domain containing 5)
- SOS2 (SOS Ras/Rho guanine nucleotide exchange factor 2)
- NOX1 (NADPH oxidase 1)
- ENDOU (endonuclease, poly(U) specific)
- PSG3 (pregnancy specific beta-1-glycoprotein 3)
- P2RX5 (purinergic receptor P2X 5)
- ANK1 (ankyrin 1)
- PGAM1 (phosphoglycerate mutase 1)
- KCNQ2 (potassium voltage-gated channel subfamily Q member 2)
- NPRL3 (NPR3 like, GATOR1 complex subunit)
- SRCAP (Snf2 related CREBBP activator protein)
- TAPBPL (TAP binding protein like)
- YRDC (yrdC N6-threonylcarbamoyltransferase domain containing)
- TAF6 (TATA-box binding protein associated factor 6)
- TMEM161A (transmembrane protein 161A)
- EI24 (EI24 autophagy associated transmembrane protein)
- MYCBP2 (MYC binding protein 2)
- KCNJ12 (potassium inwardly rectifying channel subfamily J member 12)
- AKIRIN2-AS1
- CXCR5 (C-X-C motif chemokine receptor 5)
- PRR14 (proline rich 14)
- LOC100508797
- AOX1 (aldehyde oxidase 1)
- ARHGAP12 (Rho GTPase activating protein 12)
- IKZF1 (IKAROS family zinc finger 1)
- ORC1 (origin recognition complex subunit 1)
- DNMT1 (DNA methyltransferase 1)
- PHC1 (polyhomeotic homolog 1)
- OSBPL7 (oxysterol binding protein like 7)
- THG1L (tRNA-histidine guanylyltransferase 1 like)
- KCTD14 (potassium channel tetramerization domain containing 14)
- IDUA (alpha-L-iduronidase)
- GCLC (glutamate-cysteine ligase catalytic subunit)
- INO80B (INO80 complex subunit B)
- TBC1D1 (TBC1 domain family member 1)
- PRPF18 (pre-mRNA processing factor 18)
- ABHD6 (abhydrolase domain containing 6, acylglycerol lipase)
- NOC2L (NOC2 like nucleolar associated transcriptional repressor)
- YME1L1 (YME1 like 1 ATPase)
- XPNPEP1 (X-prolyl aminopeptidase 1)
- CCND2 (cyclin D2)
- BAG3 (BAG cochaperone 3)
- RPAP1 (RNA polymerase II associated protein 1)
- ITGA2 (integrin subunit alpha 2)
- POLR1C (RNA polymerase I and III subunit C)
- SFRP1 (secreted frizzled related protein 1)
- GABPB1 (GA binding protein transcription factor subunit beta 1)
- INTS9 (integrator complex subunit 9)
- KDM4A (lysine demethylase 4A)
- TJAP1 (tight junction associated protein 1)
- PHKA1 (phosphorylase kinase regulatory subunit alpha 1)
- CPSF4 (cleavage and polyadenylation specific factor 4)

Down-regulated or lower (26):
ACSBG1, ACSF2, ADCK2, ADCY2, ARHGAP25, ART3, CDH4, CIB2, CLDN7, CREBZF, DHRS2, DNAAF2, DNAL4, DPYD, DSCR4, EGR4, GOLGB1, HEATR1, HFE, HHEX, PPP1R17, PRB1, QTGAL, ZNF821, ZNF83,
ZNF91
